BRD-K63068307_ZSTK-474_BT20_3_h_0.37_um
Homo sapiens, Harmonizome dataset LINCS L1000 CMAP Signatures of Differentially Expressed Genes for Small Molecules

Set type: small molecule perturbation
Association: gene-small molecule associations by differential expression of gene following small molecule perturbation
Measurement: gene expression by L1000 assay

Increased expression (17):
CAST CDKN1B CHIC2 ERAP1 ERBB3 KDM3A KLHL24 MYO6 PCMTD2 PIK3IP1 RAB14 RPL39L SERINC3 SLC38A1 SOD2 TXNIP VAV3

Decreased expression (12):
- RGS4 (regulator of G protein signaling 4)
- OBSL1 (obscurin like cytoskeletal adaptor 1)
- DEGS1 (delta 4-desaturase, sphingolipid 1)
- AQP3 (aquaporin 3 (Gill blood group))
- ACTN1 (actinin alpha 1)
- FOSL1 (FOS like 1, AP-1 transcription factor subunit)
- MAT2A (methionine adenosyltransferase 2A)
- UFM1 (ubiquitin fold modifier 1)
- ODC1 (ornithine decarboxylase 1)
- CTTN (cortactin)
- PHLDA1 (pleckstrin homology like domain family A member 1)
- NR2F1 (nuclear receptor subfamily 2 group F member 1)
